Organism: Homo sapiens
Source: Harmonizome dataset LINCS L1000 CMAP Chemical Perturbation Consensus Signatures
Set type: small molecule perturbation
Association: gene-small molecule associations by differential expression of gene following small molecule perturbation
Measurement: gene expression by L1000 assay

Increased expression (201):
FEZ1, HADHA, S100A3, MOB1A, KIF2A, CIDEC, PNMA1, PLIN1, GYG2, CASP7, PSME1, HOXD10, XPO1, HACD2, COQ3, EFNB3, PCDHB6, PCDHB13, PBK, PLCG1, GPX3, KDELR2, PALS1, COLEC12, LIPE,
PANK2, USP1, ZBTB25, PPP1R1A, FYN, TBL2, HOXD11, H2BC21, SNRNP27, RAMP2, PLCL2, TWSG1, WWTR1, MDFIC, MAVS, SNED1, LAMB1, UBE2L6, PCDHGA9, QKI, EBNA1BP2, ADIPOQ, ARPC5, BLVRA, POP4,
LDHA, UNC45A, DCTN2, TAB2, RDH11, PGAP1, MAPK1IP1L, IHH, RCN2, PSMB8, MMD, FBXL5, IFNG, H2BC12, MFGE8, SLC30A9, TYRO3, OLFML3, BEX3, FAM111A, RPL39L, MYBPC3, SEC23A, BTN3A3, CDC25B,
PHKB, TSPAN3, ABHD4, RAP1B, ADGRG2, TIMP2, CRYAB, ANTXR1, TP53I3, COASY, ECI2, LEF1, TUBA3D, C1QL1, CAT, RNF144A, BTN3A1, IDH3A, KIFBP, PSMB9, TUBG1, ZDHHC7, GFOD3P, HCP5, ATMIN,
E2F5, VAPB, ASCC3, YES1, BTN3A2, TUBB2B, NPR1, PCDHB3, DEDD, USP33, DTX3, PLA2G2A, SGCB, BPNT2, SEPTIN10, MICB, RFK, UNC119B, SYNRG, SLC35G2, FBN1, FOXO1, AKAP7, KIF23, MALL,
NMT2, CSGALNACT1, FKBP3, SIDT2, MYO10, HROB, SDHC, SLC9D1, PRRX2, TOB1, CLEC2D, KLK11, SPAG16, EXOSC9, CTDSP2, ZNF266, ING2, PRDX6, GSTM2, TMEM50A, MTCH2, GAL3ST4, GLO1, KIF11, SMPD1,
ATP6V1A, PSME2, ADGRB1, COX5A, PRKD3, CEP68, ZDHHC13, NPTN, PDLIM2, CBR1, GPD1, SYNE2, S1PR1, ITSN1, VAMP5, AGGF1, MICA, GPRC5C, SLC25A3, KHDRBS1, CARD14, B4GAT1, MAPK8IP1, ZC3H14, PGAP6,
CEP76, SH3GL3, GRP, DECR1, PTDSS1, ACTN2, SOX21, MYBL1, PCDHB12, OR51E2, MGAT2, MAP2K6, SH2D1A, CIDEA, CHMP2B, CHRNA5, AK1, FBLN1, NSG1, CKAP2, H1-2, FGD1, CREB1, SNF8, RHOA,
TAP1

Decreased expression (264):
PTPN1, THBD, LINC00474, NUFIP1, PTPRT, ATP2A3, LDAF1, FRY, MAP3K20, ADGRE2, ATG10, CAPN6, SLC17A3, TGM4, ECI1, TAS2R3, NMBR, RYBP, GNL3L, DCAF16, RIC3, PRG2, CERT1, ITGA8, OR2B2,
RGS5, TRMT112, LONP1, STARD5, JUP, DCAF13, ZBTB24, PIP, RPA4, WRNIP1, C2CD3, FOS, MICAL1, NFE2, NME3, SCD5, RAB38, RHAG, ICAM1, C5, MYOG, AMMECR1, NALF2, TMCC1, ANKRD11,
NRIP3, AGTR2, PROZ, PPP6R3, BAHCC1, PPP3R1, CFAP74, RPL36AL, DDX41, KCNH2, ZMAT4, PIH1D1, MYF5, P2RX1, HTR1E, SH2D3C, SLC2A9, OPHN1, KXD1, CDK6, QTGAL, PPP1R15A, LHPP, BSDC1, GK3,
SPRY4, TAF1D, EXOSC5, TFR2, OTUB1, CCDC82, AMPD3, TIMM44, RCAN2, TRIB3, INHBC, FMO5, TAS2R16, ZKSCAN8, PEF1, KCNJ15, SLC2A2, NCF4, FAIM2, RPH3A, LDB1, LRP2, PIN4, PTEN, IGF2BP1,
SDC4, CLEC4E, PRR5, HTN1, PLXNA2, KLF1, IRAK3, FHIT, OR10H3, SERPINF2, GLA, CEP83, SNAP91, ARHGAP32, NOP53, GFI1B, TBC1D8B, NRXN1, DENND4A, LHCGR, FPR2, ITGA2, NR1H4, CDC42SE1, ITGA1,
FOXO3, G6PC2, VPS11, LAS1L, PPFIBP1, FAM193B, HECW1, PYCARD, GYPE, CNPPD1, CD37, ZNF787, KRT38, RBM39, SLC39A2, SIRPB1, KEL, WWOX, KCNJ14, NALF1, C1orf21, HTN3, ZNF750, CLIC2, PTER,
ZNF93, ACE2, ITIH3, PPFIBP2, GUCY1A1, DCAF17, MPO, CLCA2, CASQ2, NOP2, OGT, SLC8A2, ARMCX4, IFNA16, UGT2B28, SLCO4A1, SDAD1, ZNF345, SSTR3, VEGFA, IPPK, ICAM4, PTK2B, CYSLTR1, STUB1,
S100A14, MED13, LAD1, TBX3, GABRD, TAAR2, DNAJB14, CYP1A2, SHFL, SIGLEC15, AZU1, SARS1, IFNA4, GYPA, ABI3BP, LILRA2, FLCN, TRPM3, PCSK2, MEFV, FOXF1, MAP7D3, ART4, ADAM30, TRPV5,
BRD2, FOXN2, RAB3GAP1, GTPBP10, ZNF263, KCNK3, BMP2, IKZF2, CD63, KDM6B, SNRPN, AZGP1P1, NRXN3, PABPC1, PDE4A, FAM163A, SLC17A1, ATF7, ITPR1, ZNF444, MYOC, IL1RAPL1, STC2, TNFSF15, ANKRD49,
AXIN1, EGOT, CENPBD2P, NOP10, TRPV6, ALDH3B2, KLF7, NEU3, SPTA1, TEX41, SLC25A37, IER2, WSCD2, KBTBD11, ARHGAP24, GBA3, LOC100130331, TPD52L2, MTUS2, PRODH, MDM4, LRRC37A4P, UBXN7, GPR31, STXBP2,
ZNF506, RBM41, TP63, NRIP2, CD82, FGF14, HCRTR2, MMP27, PPAN, MYL4, CBFA2T3, ETV5, LINC01278, MYO1C

Gene set: BRD-K87875370
